Organism: Homo sapiens
Source: Harmonizome dataset Tahoe Therapeutics Tahoe 100M Perturbation Atlas
Set type: drug perturbation
Association: gene-drug perturbation associations by differential expression of gene following drug perturbation
Measurement: gene expression by RNA-seq

Increased expression (100):
- GRAMD1B (GRAM domain containing 1B)
- TM4SF1 (transmembrane 4 L six family member 1)
- FTH1 (ferritin heavy chain 1)
- PDE4D (phosphodiesterase 4D)
- HSPA8 (heat shock protein family A (Hsp70) member 8)
- ITGB1 (integrin subunit beta 1)
- AKAP12 (A-kinase anchoring protein 12)
- EEF2 (eukaryotic translation elongation factor 2)
- DYNC1H1 (dynein cytoplasmic 1 heavy chain 1)
- HSP90AB1 (heat shock protein 90 alpha family class B member 1)
- PM20D1 (peptidase M20 domain containing 1)
- HNRNPA2B1 (heterogeneous nuclear ribonucleoprotein A2/B1)
- ACTG1 (actin gamma 1)
- PTP4A1 (protein tyrosine phosphatase 4A1)
- MCL1 (MCL1 apoptosis regulator, BCL2 family member)
- RPS12 (ribosomal protein S12)
- LOC112694756 (uncharaterized LOC112694756)
- SAMD4A (sterile alpha motif domain containing 4A)
- FLNA (filamin A)
- THSD4 (thrombospondin type 1 domain containing 4)
- TFPI2 (tissue factor pathway inhibitor 2)
- CFLAR (CASP8 and FADD like apoptosis regulator)
- EEF1A1 (eukaryotic translation elongation factor 1 alpha 1)
- PLEC (plectin)
- CMIP (c-Maf inducing protein)
- DDX5 (DEAD-box helicase 5)
- HLA-C (major histocompatibility complex, class I, C)
- MT2A (metallothionein 2A)
- RPL3 (ribosomal protein L3)
- PFDN2 (prefoldin subunit 2)
- RPS3 (ribosomal protein S3)
- RPL23 (ribosomal protein L23)
- SRRM2 (serine/arginine repetitive matrix 2)
- MACF1 (microtubule actin crosslinking factor 1)
- ERRFI1 (ERBB receptor feedback inhibitor 1)
- PRRC2A (proline rich coiled-coil 2A)
- ETS1 (ETS proto-oncogene 1, transcription factor)
- MYH9 (myosin heavy chain 9)
- RPL37 (ribosomal protein L37)
- RPS19 (ribosomal protein S19)
- RPL4 (ribosomal protein L4)
- CYP24A1 (cytochrome P450 family 24 subfamily A member 1)
- EIF4H (eukaryotic translation initiation factor 4H)
- HSPD1 (heat shock protein family D (Hsp60) member 1)
- ACTN1 (actinin alpha 1)
- RPL19 (ribosomal protein L19)
- PPP1R15A (protein phosphatase 1 regulatory subunit 15A)
- SNRNP200 (small nuclear ribonucleoprotein U5 subunit 200)
- IER3 (immediate early response 3)
- AGO2 (argonaute RISC catalytic component 2)
- RPS21 (ribosomal protein S21)
- RACK1 (receptor for activated C kinase 1)
- BNIP3L (BCL2 interacting protein 3 like)
- RPL36 (ribosomal protein L36)
- TPM3 (tropomyosin 3)
- IGF1R (insulin like growth factor 1 receptor)
- SMAD3 (SMAD family member 3)
- SLC25A6 (solute carrier family 25 member 6)
- RPL13A (ribosomal protein L13a)
- SYNCRIP (synaptotagmin binding cytoplasmic RNA interacting protein)
- RPS17 (ribosomal protein S17)
- RPL7 (ribosomal protein L7)
- BMP6 (bone morphogenetic protein 6)
- RPL30 (ribosomal protein L30)
- UBASH3B (ubiquitin associated and SH3 domain containing B)
- DNAJC5 (DnaJ heat shock protein family (Hsp40) member C5)
- NFKBIA (NFKB inhibitor alpha)
- RPS27 (ribosomal protein S27)
- NR4A2 (nuclear receptor subfamily 4 group A member 2)
- PFKP (phosphofructokinase, platelet)
- RPLP1 (ribosomal protein lateral stalk subunit P1)
- ITGB5 (integrin subunit beta 5)
- HNRNPH1 (heterogeneous nuclear ribonucleoprotein H1)
- ANKRD11 (ankyrin repeat domain 11)
- ANXA2 (annexin A2)
- JAK1 (Janus kinase 1)
- OAZ1 (ornithine decarboxylase antizyme 1)
- RPL17-C18orf32 (RPL17-C18orf32 readthrough)
- CAMTA1 (calmodulin binding transcription activator 1)
- ATP11A (ATPase phospholipid transporting 11A)
- MYOF (myoferlin)
- TUBB (tubulin beta class I)
- PPP3CA (protein phosphatase 3 catalytic subunit alpha)
- RTN4 (reticulon 4)
- ROBO2 (roundabout guidance receptor 2)
- RBFOX2 (RNA binding fox-1 homolog 2)
- DNMBP (dynamin binding protein)
- DGKD (diacylglycerol kinase delta)
- RPS20 (ribosomal protein S20)
- SPTBN1 (spectrin beta, non-erythrocytic 1)
- IMMP2L (inner mitochondrial membrane peptidase subunit 2)
- UPP1 (uridine phosphorylase 1)
- CUL3 (cullin 3)
- CXCL2 (C-X-C motif chemokine ligand 2)
- SET (SET nuclear proto-oncogene)
- HMOX1 (heme oxygenase 1)
- CDCP1 (CUB domain containing protein 1)
- SF3B1 (splicing factor 3b subunit 1)
- PLOD2 (procollagen-lysine,2-oxoglutarate 5-dioxygenase 2)
- MATR3 (matrin 3)

Decreased expression (100):
GAPDH VIM IGF2 TXNRD1 FTL HSP90B1 P4HB PTMA TOP2A NFAT5 MKLN1 MAP1LC3B PABPC1 ASH1L JMJD1C CITED2 USP34 HDAC9 ARIH1 CYP1B1 RICTOR LOC102724023 SLC38A2 SVIL SETD5
ERBIN TMSB10 EYA4 ASPH COPA HNRNPC GLG1 CRIM1 UGCG SYNE2 ASXL1 NRG1 FOS EHBP1 PKM CALM1 ITCH ARHGEF12 MORF4L1 MYADM RASAL2 ASTN2 CTNND1 S100A6 TBL1XR1
EIF4G3 FOSB NOP58 MAP3K5 SMURF2 GFPT1 RAB1A ATF7 NSMCE2 STRN3 CHD9 SPDYA IGFBP4 PTK2 BIRC6 PPP2R5E KCTD9 ARHGEF28 S100A10 ARF4 AKAP13 EFNA5 PFN1 LRPPRC PAWR
NTN4 SMARCC1 SIK3 PHF20 FBXO11 CREBBP PSME4 RPS15 AK1 YME1L1 BAIAP2L1 ERC1 PRR16 POLR2A EPS8 ZNF609 NUMB BZW2 FBXL20 NQO1 TRMT112 SLC7A11 MYO9A CFAP73 SSR2

Set: Phenytoin (sodium)_NCI-H2030
Phenytoin (sodium) perturbation in NCI-H2030 cell line (Tahoe Therapeutics)
